# BRD-K86856088_UNC0638_PC3_24_h_3.33_um

Organism: Homo sapiens
Source: Harmonizome dataset LINCS L1000 CMAP Signatures of Differentially Expressed Genes for Small Molecules
Set type: small molecule perturbation
Association: gene-small molecule associations by differential expression of gene following small molecule perturbation
Measurement: gene expression by L1000 assay

Increased expression (33):
- CALML5 (calmodulin like 5)
- OXA1L (OXA1L mitochondrial inner membrane insertase)
- RELB (RELB proto-oncogene, NF-kB subunit)
- UNC13B (unc-13 homolog B)
- MARCKS (myristoylated alanine rich protein kinase C substrate)
- KDM5A (lysine demethylase 5A)
- OBSL1 (obscurin like cytoskeletal adaptor 1)
- NFAT5 (nuclear factor of activated T cells 5)
- CCDC92 (coiled-coil domain containing 92)
- PRKCI (protein kinase C iota)
- DHCR7 (7-dehydrocholesterol reductase)
- MMD (monocyte to macrophage differentiation associated)
- DLK1 (delta like non-canonical Notch ligand 1)
- ENPP1 (ectonucleotide pyrophosphatase/phosphodiesterase 1)
- ENPP2 (ectonucleotide pyrophosphatase/phosphodiesterase 2)
- IMPA2 (inositol monophosphatase 2)
- TXNIP (thioredoxin interacting protein)
- FOLR1 (folate receptor alpha)
- NR4A3 (nuclear receptor subfamily 4 group A member 3)
- PAPSS2 (3'-phosphoadenosine 5'-phosphosulfate synthase 2)
- TAGLN2 (transgelin 2)
- USP7 (ubiquitin specific peptidase 7)
- NNMT (nicotinamide N-methyltransferase)
- KLF9 (KLF transcription factor 9)
- CLU (clusterin)
- TUBB2B (tubulin beta 2B class IIb)
- VDAC1 (voltage dependent anion channel 1)
- JMJD6 (jumonji domain containing 6, arginine demethylase and lysine hydroxylase)
- 1060P11.3
- GSE1 (Gse1 coiled-coil protein)
- ENO1 (enolase 1)
- EGR3 (early growth response 3)
- NR4A2 (nuclear receptor subfamily 4 group A member 2)

Decreased expression (39):
ABCG2, AQP3, ARHGDIB, CFH, CLEC2B, DIO1, ESR1, EYA2, FRZB, FXYD3, GPRC5A, H2AZ2, HBE1, HOPX, HS3ST1, IFI16, IGLL3P, ITGA6, ITGB4, JCHAIN, KRT19, KRT8, LEF1, LMO2, MEF2C,
NDNF, NEFH, PLPPR1, PODXL, PTN, RAB25, REEP1, RGS1, RNF128, SAT1, SKAP2, TACSTD2, TMEM255A, TMEM87A
